# CPC011 A549 24H-delta1-hydrocortisone 21-hemisuccinate-10.0

Organism: Homo sapiens
Source: Enrichr library LINCS L1000 Chem Pert
Set type: genes differentially expressed after treatment with a drug or compound
Resource: https://clue.io/

Up-regulated or higher (84):
- CASP6 (caspase 6)
- IL16 (interleukin 16)
- FLT1 (fms related receptor tyrosine kinase 1)
- ABI2 (abl interactor 2)
- ABCC6 (ATP binding cassette subfamily C member 6)
- ASIC2 (acid sensing ion channel subunit 2)
- DPH2 (diphthamide biosynthesis 2)
- EPM2A (EPM2A glucan phosphatase, laforin)
- CUL5 (cullin 5)
- AURKA (aurora kinase A)
- CCHCR1 (coiled-coil alpha-helical rod protein 1)
- DCAF6 (DDB1 and CUL4 associated factor 6)
- ERAP1 (endoplasmic reticulum aminopeptidase 1)
- NPHP4 (nephrocystin 4)
- COPS7B (COP9 signalosome subunit 7B)
- BTBD2 (BTB domain containing 2)
- TERF2IP (TERF2 interacting protein)
- DNAJC6 (DnaJ heat shock protein family (Hsp40) member C6)
- PKIG (cAMP-dependent protein kinase inhibitor gamma)
- PTGDR (prostaglandin D2 receptor)
- COLGALT2 (collagen beta(1-O)galactosyltransferase 2)
- CCL18 (C-C motif chemokine ligand 18)
- FMO2 (flavin containing dimethylaniline monoxygenase 2)
- LIMCH1 (LIM and calponin homology domains 1)
- ATP2B1 (ATPase plasma membrane Ca2+ transporting 1)
- ZNF814 (zinc finger protein 814)
- FLJ42627 (uncharacterized LOC645644)
- ASB4 (ankyrin repeat and SOCS box containing 4)
- ZNF813 (zinc finger protein 813)
- GHRHR (growth hormone releasing hormone receptor)
- ARID5B (AT-rich interaction domain 5B)
- FRZB (frizzled related protein)
- PPIA (peptidylprolyl isomerase A)
- ADRA2A (adrenoceptor alpha 2A)
- SMYD3 (SET and MYND domain containing 3)
- KIF1B (kinesin family member 1B)
- CYP1A2 (cytochrome P450 family 1 subfamily A member 2)
- ELAVL4 (ELAV like RNA binding protein 4)
- APOBEC3A (apolipoprotein B mRNA editing enzyme catalytic subunit 3A)
- AHNAK (AHNAK nucleoprotein)
- ACAA2 (acetyl-CoA acyltransferase 2)
- BFAR (bifunctional apoptosis regulator)
- EPS15 (epidermal growth factor receptor pathway substrate 15)
- MAP2K2 (mitogen-activated protein kinase kinase 2)
- BBS4 (Bardet-Biedl syndrome 4)
- EHD2 (EH domain containing 2)
- GLP2R (glucagon like peptide 2 receptor)
- COPZ1 (coat protein complex I subunit zeta 1)
- GBE1 (1,4-alpha-glucan branching enzyme 1)
- CBLL1 (Cbl proto-oncogene like 1)
- FOSL1 (FOS like 1, AP-1 transcription factor subunit)
- KIRREL1 (kirre like nephrin family adhesion molecule 1)
- KIAA0894
- PPIL2 (peptidylprolyl isomerase like 2)
- TIPARP (TCDD inducible poly(ADP-ribose) polymerase)
- ADRA1A (adrenoceptor alpha 1A)
- SLC5A6 (solute carrier family 5 member 6)
- LGI1 (leucine rich glioma inactivated 1)
- ATP6V0E1 (ATPase H+ transporting V0 subunit e1)
- BTF3P11 (basic transcription factor 3 pseudogene 11)
- ATP8A1 (ATPase phospholipid transporting 8A1)
- CLDN18 (claudin 18)
- CDC14A (cell division cycle 14A)
- CD58 (CD58 molecule)
- ADRA2B (adrenoceptor alpha 2B)
- PPFIBP2 (PPFIB scaffold protein 2)
- ARFIP1 (ARF interacting protein 1)
- BCAP29 (B cell receptor associated protein 29)
- USP14 (ubiquitin specific peptidase 14)
- NTRK2 (neurotrophic receptor tyrosine kinase 2)
- BUB1 (BUB1 mitotic checkpoint serine/threonine kinase)
- C14orf93 (chromosome 14 open reading frame 93)
- GLUL (glutamate-ammonia ligase)
- CADM4 (cell adhesion molecule 4)
- ADK (adenosine kinase)
- HCCS (holocytochrome c synthase)
- ZNF816 (zinc finger protein 816)
- OAT (ornithine aminotransferase)
- CCDC144A (coiled-coil domain containing 144A)
- AKAP13 (A-kinase anchoring protein 13)
- PGM5 (phosphoglucomutase 5)
- ATP13A1 (ATPase 13A1)
- MFSD1 (major facilitator superfamily domain containing 1)
- TRIM13 (tripartite motif containing 13)

Down-regulated or lower (54):
AAGAB, AAK1, ABCA5, ABCA6, ADAM11, ADAMTS7, ADAMTS8, ADCK2, ADD3, AKT1, ALX3, ANKRA2, ANKRD49, ARHGAP35, ARMC9, ASS1, ATP2A3, BCAT1, BRD3OS, C6orf62, CADM4, CALU, CARMIL1, CDKN2D, CRY2,
CYP3A43, DNAJC1, DNPH1, DNTTIP2, DPY19L2P2, EIF4B, EPRS1, FAM149B1, FTSJ1, GPRASP3, GYG2, H3C11, HSPH1, IFNA2, KLK8, KNOP1, LAMP2, LINC00574, MELK, MFNG, MVB12B, NOSIP, NRG1, PROS1, PRPF18,
RAC2, SH3BP5, STX1A, VGLL4
